Gene set: Cohesin Removal Mitotic Entry GSE139845 1
Species: Homo sapiens
Database: Enrichr library RNAseq Automatic GEO Signatures Human
Study: GSE139845
Set type: genes differentially expressed between conditions of a GEO RNA-seq study

Up-regulated or higher (250):
CENPT, KRT7, MTRNR2L10, MEGF6, CAT, RAB31, AURKA, H3-3A, MTND6P4, RAB26, NUCKS1, TRIB1, AC006042.8, MT-ND4L, CKAP5, ARHGAP11B, BTG1, VANGL1, MKI67, MT-ATP6, DEPDC1, KIF4A, MTRNR2L8, FTH1, RACGAP1,
TPT1, SH3KBP1, AMPD2, PIF1, ATP2B4, CDC42BPA, IDH1, USF1, CYB561D1, NGDN, SRF, RAB11B, TM7SF2, MYH9, TNS3, RPL13, MTND4P12, CDK19, MT-CO2, SCARB2, OGG1, PLK1, MT-CYB, EIF1, MTRNR2L11,
STMN1, MTRNR2L12, BRIX1, MT-ND1, MTND4P24, NFKBIZ, ARAF, C1orf174, FAM234A, MTRNR2L4, MKNK2, SFT2D3, LBR, LGALS1, GRWD1, CIT, IGSF3, AAAS, MMD, NR2F2, RPS6, RSRC2, RAD23A, OTULINL, ID3,
TAP2, MT-ND4, RPS14, FAABTP, NIN, MTCO1P12, TPX2, RNF26, IQGAP3, TFE3, RASSF9, MT-CO3, ADD3, STRA6, PNPLA2, SRCIN1, GPS2, MAP1LC3B, MT-CO1, CPA4, LIMCH1, HNRNPA1, CDKN2C, H2AZ2, PRC1,
ARL6IP1, JPT1, AGL, GADD45B, RP11-49K24.9, RP11-12A20.6, RIMS1, NEO1, HMGB2, TARBP2, ABCC3, MCRS1, INCENP, CREG1, EIF1B, PBXIP1, PIK3R2, RPL3, KIF20A, TEX2, KIF23, SF3B2, CBX4, MT-ND3, UBE2S,
PTTG1, GABRE, PODXL, CENPF, HECW1, MTATP6P1, RPL23, TUBB4B, CLMP, SAPCD2, SLC44A2, THOC6, VEGFA, TPM1, MTND2P28, MTND5P11, HR, AKR1C3, RPL34, DUSP9, THSD4, NDUFAF4, NFIA, CCNA2, PSMC6,
CTC-435M10.3, CTSD, CRIPT, BTN3A1, TUBA1C, PCYT2, IDH2, TTK, TENM3, ADRM1, CIMIP2A, EMP1, AARS2, RPL13A, SPOCK1, HCFC1R1, RALGPS2, TSSC4, SOX4, TRABD2B, MTRNR2L6, TOP2A, ZMIZ1, MLLT1, FOLR1,
GDE1, TIMP3, MTCO3P22, PLD1, PYURF, VIM, NCOR2, ANXA1, PC, PHGDH, ALG3, MXD3, DDX5, EME2, TEX56P, AKR1B1, CTD-3214H19.4, BCHE, ASPM, SERPINE2, WNT5A, EEF2, BUB1B, PPP1R10, TTYH3,
MTRNR2L1, ADGRG1, GOLIM4, GTF2IP4, NR2F1, FURIN, RPL10A, LFNG, DLGAP4, GIT1, KIF14, CHCHD7, RCN2, BTBD3, MTHFD2, PPP1R9A, NEK2, JUND, ECE1, RNF182, PTPRJ, VMP1, MDFIC, BMPR2, HMGN2,
DHRS3, PEAK3, MT-ND5, RP11-693N9.2, BTN3A2, KPNA2, CRTC2, HSPA5, HSP90B1, SLPI, SLC35B2, MT-ND2, TMBIM6, RPS19, EIF4A2, SERTAD1, ARHGAP19, PLOD1, MT-ND6, MTND1P23, MLF2, SPOUT1, ACSL4, LPP, PDLIM7

Down-regulated or lower (250):
AC011043.1, AC018641.7, ACTR3B, ADAMTS1, ADAMTS5, ADAMTSL3, AFF4, AGAP4, AGAP6, AKAP5, ALMS1, ANKAR, ANKHD1, ANKRD35, AOC3, ARHGAP17, ASB15, ASTN2, ASXL2, ATAD2, ATXN7, AVL9, B3GALT2, BACE2, BCOR,
BIRC6, BTAF1, BTLA, C13orf42, C4BPB, C9orf153, CACNB2, CARD14, CARINH, CASP8AP2, CASP9, CASS4, CCDC162P, CCDC62, CCDC80, CDC25A, CDC45, CDK6, CDKL2, CEMIP2, CEP295NL, CFAP45, CH17-64J14.4, CMBL, CMTM7,
CP, CREM, CTC-295J13.3, CTSH, CUL4A, CYB5B, CYLD, DAB2, DAPP1, DCAF4L1, DNA2, DNAH12, DNHD1, DNMT1, DTL, DYRK4, E2F1, EEF1A1P19, EIF2AK3, EIF2S3B, EIF5B, ELP2, EP300, EP400P1, EPAS1,
ERBIN, ERCC6, ERVW-1, ESCO1, EVA1C, EXO1, EZH2, F10, F5, FAM111B, FANCA, FANCI, FBXL20, FBXO10, FBXO22, FCGR1BP, FNDC7, FNIP1, FRK, FRMD5, GAK, GAN, GINS2, GIPC2, GPATCH2L,
GPRC5A, GRAMD2B, HELLS, HIVEP1, HIVEP2, HLA-DMB, HLA-DOA, HSP90AB4P, HSPBAP1, IGF2BP3, IGFBP3, IPMK, IPPK, ITPRIP, KDM6A, KIAA1328, KLHL20, KLRC2, KMT2E, KNTC1, KRT20, LAMA1, LDLRAD4, LGALS8, LGR5,
LIG1, LMOD2, LRP2BP, LRTM3, MAML3, MAP3K19, MAP7D2, MBTD1, MCM10, MCM2, MCM5, MCM6, MCM8, MED14, MGA, MKLN1, MN1, MOCOS, MSH2, MTHFD1, MYOF, NAIP, NBPF10, NBPF4, NBPF8,
NBPF9, NDRG1, NEMP1, NID2, NLRC4, NME9, NOD1, NPAT, NPC1, NPIPB11, NPIPB4, NR2C2, NR4A2, NR4A3, NUP85, NVL, OLR1, OR2W6P, OSBPL9, OTUD3, PASK, PAXIP1, PCID2, PDE4D, PDE5A,
PDK4, PDZD2, PDZK1, PFKFB2, PFN1P2, PGM5P2, PIP5K1A, PKMP3, PMP22, POLA1, POLE, PPP1R12B, PRMT9, PTDSS1, RAD18, RARS2, RBAK, REL, REV1, REV3L, RHOB, RIMKLB, RND3, RNF121, RP11-153M7.3,
RP11-456P18.2, RP11-474D14.2, SCARA3, SCUBE3, SEC23IP, SEMA4D, SETD5, SLC30A7, SLC49A4, SLC4A7, SLC9C2, SMC6, SNAI2, SNAP25, SNX25, SOCS5, SPG11, SPINK13, SRD5A1, SRSF12, STX3, STXBP5L, SYNJ1, SYNM, TBC1D8B,
TCIM, TG, TM4SF1, TMEM161B, TMEM182, TMEM45A, TOP1, TOPBP1, TP53INP1, TRIM35, TTC23L, TTN, TYRO3P, UBAP2, UHRF1, UHRF2, UPP1, USP36, USP37, WDHD1, WDR27, WDR76, ZNF101P2, ZNF367, ZNF670-ZNF695
